Organism: Homo sapiens
Source: KEA3, L1000FWD kinase drug targets library
Content: genes that change under drugs that target the kinase (L1000)

Genes (438):
TES, ECM2, FHL2, WIPI1, RELB, NUPR1, PTGS1, SST, RNF130, TRD, WFDC2, STC1, AZGP1, HSPH1, IGHD, SEC14L2, CD24, GALC, ANXA3, THBS1, STS, STXBP2, CSGALNACT1, CHPT1, NPY,
SLC7A11, TFF1, ATG3, TFPI2, LOXL1, THBS2, DDX21, PEG10, SLC12A2, SOBP, MT1X, CDC42, TGIF1, CHP1, TWIST1, PNMA1, SERBP1, S100A10, BASP1, H2BC8, PRSS23, ACAT2, PAGE4, NPC2, SFRP4,
GPC4, NEDD9, RAF1, SPARC, ALDH1A3, C1S, LIMA1, IGKV4-1, SCGB1A1, ACP6, WFDC1, IL6R, PIN4, SPOCK2, SPDEF, SLPI, SLC39A6, CELSR1, MMUT, CEACAM6, C3, DCN, NBEA, CRISPLD2, LPIN1,
RNF187, CAV1, DLK1, IGKV1-5, SMURF2, VAMP8, CEBPG, HERC5, CCDC86, FAP, LRRC17, MSMB, RBM34, GNPDA1, RGS5, AK4, KRAS, EIF4G1, DHRS3, DHCR7, DUSP3, AGR2, PHGDH, ITGAE, RNASE4,
HLF, TXNRD1, LSS, TRIM29, MAP1LC3B, PBX1, SCD, SIPA1L1, TOP1, EFEMP1, SPON1, SCUBE2, TIMP3, TBL1X, SCD5, CPD, RRAGD, AP1M2, CD163, LGALS3BP, PIR, ZNF165, PLAT, POSTN, CXCL11,
OBSL1, ZSCAN18, PPP2R5C, PMEPA1, KDM3A, ACADM, SFRP1, STK38, ANO1, GATA3, ABHD4, MICB, SLC6A8, YARS1, TRIM22, RPS4Y1, MGP, GALNT12, MYCBP, ARL1, CTSB, SPR, PRKACB, GOLGA8H, TRDV3,
CSTA, CYB5A, COTL1, NEDD4L, MMP10, IRS2, RAB26, ALDOC, CITED2, NQO1, ID1, ACP3, RGS16, DNAJA3, CD74, LDB2, COL4A6, ITGB6, SFN, SCG5, IGFBP7, GPRC5A, LDLR, HES1, PDE4B,
MDFIC, PRNP, PTGIS, TSC22D3, EIF1AY, MEIS2, DNAJB1, XBP1, EPHX1, ARHGDIB, CRYAB, NSUN5P1, HOMER2, ERBB3, GARS1, PROM1, CP, RAB32, KIAA0753, GGA2, RAD9A, ADM, HSPA6, G6PD, COCH,
MUC1, ASCC3, NEU1, BCL6, ALDH3A1, HSPA1A, LTF, KLK2, CCND1, CRTC3, SERPINA3, HSPG2, GET1, PSD3, FAM3C, SIDT2, IL10RA, HMGCS1, PRRX1, TRAPPC3, DDX3Y, RASA4, LAMA4, TIMM13, SLC7A1,
PNMA2, ASNS, NRIP1, DDIT4, NPM1, SEC63, INPP4B, TCF4, EBP, HBB, WWTR1, EEIG1, MBP, ARL4A, PIGP, CD151, SRGN, HMOX1, CD47, NETO2, PEX11A, CAPG, HOXB6, SPINT2, GALNT7,
CACNA1A, ABL1, CD55, JAG1, ISOC1, SEL1L3, KLF4, TNFRSF11B, CDH11, NPTX2, PACSIN3, PHYH, TOX3, NRCAM, RECK, MARCKS, OGN, ATF5, TGFB2, SYNM, PCCB, MT1F, CD44, PWP1, SRP72,
RARRES1, SHB, OPHN1, COL1A2, CXCL10, TGFA, TRPC1, SFTPB, KRT7, HTATIP2, SLC1A1, SLC7A7, ATF4, MTA1, AKR1C1, SQLE, GBP1, PLK1, GJA1, COL14A1, SELENBP1, FASN, ARHGAP32, PLSCR4, CCR1,
RNASE6, SPINK1, GAS6, PDGFRA, SFXN3, CALM1, ADGRG2, ITPR1, RER1, SCEL, SMC1A, NR1D2, COL4A5, PPBP, EDNRA, XIST, NFIB, B4GALT5, ODC1, RTN2, SQSTM1, HOXA10, ADCY7, HOXC10, UPP1,
NR2F2, RBKS, SELENOP, AKR1B10, MYBPC1, AKR1C2, SOX4, NVL, RBPMS, KCNJ16, OSBPL11, PALMD, CLC, STRA6, KCTD5, TFAP2B, SERPINH1, GAS1, SINHCAF, MSMO1, SPARCL1, HSPA2, IDI1, LGR4, CLU,
EFNB2, HNMT, EIF5, JUND, GPNMB, PSAT1, ADA2, PLA2G2A, TNFSF10, CYP51A1, FTH1, SMS, TDO2, EXOSC4, RBP4, NR2F1, ZDHHC7, MSL1, CCL20, CHAC1, IMPA2, FBN2, PRUNE2, NQO2, CTSW,
FADS1, DMD, RBM47, SMARCA1, DNAJC12, SCAND1, TSPAN13, CTSL, DKK1, CD36, FBN1, PRKCA, KMO, TACSTD2, HP, MYH10, ETNK1, SLC3A2, BAMBI, ADH1B, CSF2RB, MYB, ESR1, CILP, CD164,
FAM234B, PRKCD, ADGRL2, TSPAN6, FDPS, ATP6V0D1, EHBP1, EIF1AX, CHST3, PCSK1N, S100A7, TCP1, TECR, MAFF, KDM5D, TCF7L2, ATP2B1, TXNL4B, RUBCNL, THAP11, TPST2, EIF5A, CFI, GREM1, KLF11,
AKAP12, MYBL1, SLC15A2, LIMCH1, ADH5, ASPN, SPRY1, CDH3, PSMD10, F3, CLEC2B, SPTBN1, C7

Set: EGFR.ERBB2.ERBB4 CPC013 MCF7 24H:BRD-K66175015-001-01-7:10
